# LPXN

Organism: Homo sapiens
Source: Harmonizome dataset CM4AI KOLF21J CRISPRi Gene Perturbation Atlas
Set type: gene perturbation
Association: gene-gene perturbation associations by differential expression of gene A following perturbation of gene B
Measurement: gene expression by RNA-seq

leupaxin. The product encoded by this gene is preferentially expressed in hematopoietic cells and belongs to the paxillin protein family. Similar to other members of this focal-adhesion-associated adaptor-protein family, it has four leucine-rich LD-motifs in the N-terminus and four LIM domains in the C-terminus. It may function in cell type-specific signaling by associating with PYK2, a member of focal adhesion kinase family. As a substrate for a tyrosine kinase in lymphoid cells, this protein may also function in, and be regulated by, tyrosine kinase activity. Alternative splicing results in multiple transcript variants encoding distinct isoforms.[provided by RefSeq, Jan 2009] (NCBI Entrez Gene Database, 9404)

Increased expression (278):
NRAP, BFSP2, CLIP4, CD70, CD79A, TM4SF1, MYOM3, TUBB1, GDNF, MLC1, ASIC4, SVOP, LRRC70, PABPC1L2A, PCDHGA12, ZFP92, PPP1R14D, TSPAN19, AKR1C2, FAM167A, PLCXD3, CLEC18B, NOTCH2NLB, AGA-DT, GJA9,
VPREB3, CCNA1, H2AC1, IFIT2, IL5RA, LILRA2, AZGP1, ROBO4, PI16, DNASE1L2, NXPH3, UGT1A7, UGT1A8, SLC35G5, CD163, SCGB3A1, LRRD1, IGFL2, SIRPB1, GJA10, ZAP70, CYP27B1, C2orf78, MPP4, THEMIS,
FREM3, NWD1, EXOC1, NKD2, SGCA, CLEC14A, PTK6, TREML1, CDKN2B, UCP1, PAX8, FOLR3, TRIM74, TCAF2, OR1L6, MAGED4, WNT8B, C1GALT1C1L, FGF7, ZACN, DRC5, CEACAM7, SLC2A5, KLHDC7B, ADRB1,
OR52E4, LY6H, SPMIP7, ATP4B, C15orf62, SYT15, KRT80, PNLIPRP1, RAG2, CIMIP2C, SMIM32, H3-7, PEAK3, STPG3, CCN5, GMCL2, TLE7, IRAG2, MT4, MSGN1, DLK1, GDF7, GOLGA6L4, HPR, CLDN2,
PTPRH, NKX2-2, FPR1, MEP1B, P2RY6, TAS2R3, GPR4, NR1I3, MSX1, TLR7, SAMD11, OOSP1, PLD4, ATP2B3, CCR9, PIWIL1, ESR1, APOBEC1, MYH15, GDF10, HLF, PRSS22, KCNJ15, CLEC7A, FBXO39,
A3GALT2, ABLIM3, CNTF, ERICH4, ERVV-1, OR56A1, NLRC3, ERMN, OR3A1, LMX1A, NR2E1, EPO, POU3F2, MAEL, NPY2R, DBX1, ECM1, ZNF471, SMYD1, NKX6-1, MOBP, SH2D1B, PCDHA13, ZNF596, ASTL,
MORC1, KCNV1, VSTM1, B4GALNT1, VAV1, QRFP, MUC13, IFNL4, HSD17B13, KLHL1, OR8B8, WFDC6, OLFML1, CLEC4D, CBX8, TRIM50, LRRC25, CA5A, NKPD1, TMEM52B, PADI6, CEACAM21, AMPD1, RLF, SLC17A3,
ZPBP, IL37, NLRP14, VWC2L, SLC18A1, LPA, HNRNPH1, RAB7B, SERPINC1, TMPRSS15, PITX1, PADI1, SNAI2, TWIST1, LAMP5, LAMP3, TMEM45B, RNF148, CT55, HIGD1C, ITGAM, TGM5, FXYD4, CRHR2, CDH22,
RNF149, KLK4, ATOSA, CCNH, INPP5B, NOX3, HAVCR2, MYLK4, PRICKLE1, FAF2, CLPTM1, C18orf54, AK8, MON1B, SALL2, SERF1A, LIMS1, RARB, ZNF521, SLC1A5, NACC1, LRRCC1, RHOH, ZNF286A, RPS11,
NDUFS5, PGK1, PNRC1, CC2D2B, GMNC, EXTL1, ECT2L, RAD9B, CAVIN3, CD27, GLUD2, RPL35A, LNPEP, UBE2L6, IMPG1, PCDHGA9, DPP6, PLAAT2, MIA, INHBA, MCUB, HPF1, AFTPH, SARS2, VPS26A,
AKIRIN2, ALDH4A1, KIZ, RAB9A, CREB3L1, SEC11A, ANKS1A, GRIP2, PCSK4, PEX6, LRP8, HELZ2, CAMK2N1, UBA6, VPS39, CASP3, RHOC, CYP2S1, RERG, TACR3, EBLN2, INAVA, VPS4A, RBM17, MFAP2,
EPC2, ALKBH8, EXD2

Decreased expression (114):
BHLHA15, FAM24B, GDA, PADI2, TAS2R19, CAPS, TSHZ1, TMC8, NWD2, NRGN, KCNH4, RERGL, IFI16, PDCD1, CHRFAM7A, HCST, BMP8A, LY6L, CCER2, ACTA2, FMO2, PILRB, MROH5, CHRD, RUNDC1,
CLDN5, TFPI, SOX18, UNC13C, NPIPB15, TTC9B, KLK5, TEKT5, MYZAP, BMP1, CNNM1, ZNF280C, SGO1, EMILIN3, AFDN, KRT8, PTGDS, PARPBP, SCFD2, CHERP, PGLS, HYAL3, ODAD1, GPR82, CDYL2,
NECAP2, TMED3, FUCA2, THADA, CHD5, LRRC8B, CCDC77, NUP42, LGALS9, COQ10A, APBB3, LOC112694756, STAG3, PCDH9, NGEF, BEX5, SMIM10, INHBC, NFYA, SUGP2, EXOSC10, PLCD3, TMT1B, TTC21A, DCLK3,
ZNF98, EPHX2, PI15, CLDN15, MLLT6, MYO1C, PDAP1, CHRNA5, NAT14, OGT, RPAP3, RABGAP1, FER1L5, SPATA6, ALDH1B1, SKIC3, RBBP9, ZBBX, CENPB, SWI5, CADM2, CYP3A5, AHR, ZNF771, ZNF200,
SMURF1, PINK1, RIPK1, DEPDC4, MTIF3, CACNG5, FAM217A, RPA2, MGME1, PPP1R3D, ZNF101, WDR47, TAB3, CHST12
